Gene set: Bemegride
Species: Homo sapiens
Database: Enrichr library LINCS L1000 Chem Pert Consensus Sigs
Set type: genes differentially expressed after treatment with a drug or compound
Resource: https://maayanlab.cloud/sigcom-lincs/#/Download

Up-regulated or higher (247):
PCOLCE, DMAC2L, A2M, ALAD, RBBP4, SRC, CDH19, DMD, NRN1, RBP1, TBCA, SPATS2L, PSMB8, MAPK13, NME4, DKC1, DEFB4A, DCTN4, QTMAN, STOM, KLK13, CD302, ADA2, GLDC, CRYZ,
HILPDA, COMMD10, TGFBR3, FNBP1, CADM1, SET, NDRG2, DDX21, PCDH8, YBX1, SEC61B, CHL1, ATP5F1A, NES, SERPINB4, ASCL1, LPL, GOLT1B, PSMD10, JAM3, LMNB1, LPAR1, MX2, DUT, HEATR1,
EPHB2, ATP1A2, ADH1B, ALDH1A2, IFIT1, KLF4, PDGFD, IVL, SPRR1B, DPYSL3, PLA2G2A, MAP4K4, AMD1, HBB, REEP5, KLHDC8A, RET, CRABP1, FAR2, FERMT1, XPO7, PJA2, POP5, TMBIM6, OLFM1,
GPC4, MARCKS, SPINK2, COPZ2, ZNF207, PABPC4, CYP4B1, CDA, PTCH1, PDZRN3, KRT1, SATB2, FGFBP1, TFPI, VSNL1, ITM2A, TWIST1, NEFH, CTNNA2, ANXA1, PMP2, TOMM20, KRT2, NDN, SLC39A8,
IFITM1, RHOBTB3, HMGB3, PCLAF, S100B, DSG1, TPBG, KCNMB4, OPHN1, FAXDC2, SLC2A10, SETBP1, HERC6, CHEK2, VCL, CDH2, CHEK1, MPPED2, HSPD1, CRABP2, LYPLA1, ARHGDIB, HNRNPD, UQCRH, CD93,
BEX1, MAP2K6, ADH5, RGS5, CFI, PPIF, CYP26B1, MATN2, GPM6B, ARHGAP32, GATM, DHFR, TUBB2B, CDO1, CXCL14, ALDH5A1, COL3A1, FMO2, BAALC, AOC1, PGAM1, ENO1, PLK1, LDHA, ANOS1,
PCNA, SFTPA2, RPL39L, ACSS3, DIRAS3, LAMP3, IER3IP1, ERAP2, AUH, CYB5R2, HNRNPA2B1, AQP1, CD177, DHRS3, ADIRF, RHOH, ID4, PLBD1, RAD23B, MFHAS1, CD200, IGFBP5, EMP2, SRSF1, TXN,
TUBB, TUBB2A, MAB21L2, IGFBP6, PTPRZ1, EIF2S3, SPINK5, PODXL, TYRP1, SRSF5, ZFP36L2, AKAP7, IFI27, OXA1L, NID1, EIF4G2, AK4, PLP1, PAMR1, OLFML3, SRSF7, GRB14, ABCG2, NCOA2, RPS4Y1,
NMI, GAP43, ABCA8, CDC20, ST6GAL1, SLC35G2, LEFTY1, LMO2, PLSCR4, MTUS1, HOPX, LIN28A, TIMM13, FMOD, DHRS9, L1TD1, MSX1, GAL, CDC42SE1, CXCL12, HNRNPAB, BMPR1A, CALML3, SFTPB, B4GALT6,
PTEN, EIF5, YWHAE, NEBL, HNRNPK, LDB2, LY75, TOR1A, CA2, KRT6B, TOX, FEZ1, HEY1, CDH3, SERPINB9, CARMIL1, SPARC, CTSH, SELL, ADGRL2, GAS1, SELENOP

Down-regulated or lower (249):
NFATC3, MPRIP, RASGRP1, PIK3CD, NUAK1, CCL20, MAGED1, SGK1, ARNT2, AMIGO2, PTGS2, ASXL2, ACSL1, TGFBR2, SLC38A1, RGS10, IL32, LGALS4, CFD, OSBPL10, TES, VCAM1, CD7, OSBPL8, IL7R,
DEGS1, CDR2L, PAFAH1B1, MMP7, FADS3, SHTN1, MTCL1, CD2, TBC1D8, ADARB1, PTGER4, NUSAP1, G6PD, TXNIP, ID1, MITF, PRKCZ, SLC7A11, AKR1C3, SIGLEC15, ORC1, POMZP3, NNMT, CLGN, SULT1C2,
CDKN1A, VPREB3, RRAGA, PERP, TRIB3, GZMA, ANXA4, RRBP1, COMP, S100A8, RNF19B, NOTCH2, FSD1, ATP2A3, SMC6, PLK2, CLC, FTH1, TIMP1, FKBP4, MCTP1, PDGFC, CLU, KCTD5, TMEM158,
BIK, ARG2, SORT1, EXT1, EVI2A, JAG1, LTB, SPP1, ITK, COL10A1, FABP6, PALM, LGALS2, MMP1, COG7, RIN2, SOD2, CXCL2, NOX4, CLIP2, RBCK1, TIMM22, TBC1D9, PIEZO1, GADD45A,
TNFRSF21, CTNND1, GREM1, FAP, SOCS1, HYOU1, ASNS, PSCA, VNN1, PKN1, PLXND1, CDC34, IFT122, F5, DGKD, PFKM, PLA2G4A, PHTF2, SAC3D1, ZDHHC11, C3AR1, PEG10, AGR2, NELL2, KRT7,
FUCA1, LYZ, POLD4, CRISP3, GALNT3, MMP11, CD40, S100P, CYFIP2, CYP1B1, TFF2, VTCN1, LRRC15, TNNI2, PFKL, EPHA2, REG1A, SMCO4, TGFB1, DNAJB2, DPYSL2, APP, SLC12A2, PDE10A, DGKZ,
IL10RA, SBF1, CD44, EPAS1, RNF6, ITGAV, P4HB, JUNB, TDO2, STK25, CASP3, ATG101, PDLIM5, SLC25A4, LBH, CXCL3, TM7SF2, PRKCI, MXRA7, RAB13, INPP4B, TFF1, MAD1L1, SOCS2, INPP5A,
SUN1, ALB, RTN1, DHCR7, KRT81, ADAMDEC1, DEFA4, EFHC1, PXDC1, SH3TC1, TGFA, CCL19, ASAP2, OPLAH, NXN, PLXNB2, SVIL, INHBA, GDF15, SNAP25, FAM53B, BIRC3, E2F2, CD55, DNM1L,
PRTN3, NPC1, S1PR4, ITGB1BP1, MET, ITGB1, TRIB1, GNA11, SUPV3L1, MICAL2, TLR4, XPNPEP1, UFD1, CXCL1, COL4A5, MLPH, PLPP2, RNF114, ATP2B1, BCL2L1, HSD17B2, TGFBI, TM4SF4, NOTCH2NLA, SLC24A3,
ZNF91, GALE, GZMK, TRAPPC3, SPOCK1, CYP3A5, TUFT1, TTC3, KDELR3, IPO13, ABCC3, NUPR1, CNPY3, PCLO, TRIB2, SLC16A6, ACTN1, PACSIN2, NADK, ACSL3, CD79B, KCNK3, CD4, PAPSS2
